# BRD-K77978259

Organism: Homo sapiens
Source: Harmonizome dataset LINCS L1000 CMAP Chemical Perturbation Consensus Signatures
Set type: small molecule perturbation
Association: gene-small molecule associations by differential expression of gene following small molecule perturbation
Measurement: gene expression by L1000 assay

Increased expression (210):
MEST, PARL, SARS2, MUC6, IL1RN, SLFN12, SERPINB2, ATPAF2, OBI1, PVR, ASH2L, TNNT1, ADH1A, PRL, ZNF146, TINF2, TBCB, NUDT15, EPHB3, ATXN10, HNMT, KAT5, SFI1, IL12RB2, CDK14,
F2, PIGB, CFHR2, ZNF467, CBLC, BABAM1, AARSD1, ZBTB48, DDX47, RPA2, AIP, CHERP, MRPS27, CHRD, VTN, MSL1, DCPS, KRT13, PPIE, MYOM1, QTMAN, IFITM3, VAMP4, SPRR2B, ERLIN1,
C1orf216, CDK5R1, CFHR4, EIF2B5, FIBP, RMND5B, MED20, UMPS, ZNF35, ZNHIT2, EFNA5, FBXL5, NSD1, TMPRSS4, CYP4F11, FGF7, GPATCH1, FUT1, BASP1, TES, RASL12, LCN2, TRMT13, MAN1A2, KATNBL1,
ZSCAN31, ARHGAP45, PAFAH1B1, CST8, MTSS1, HPX, SIPA1, PAK2, FPR2, TBC1D9, GYG1, TGM1, FRS3, ZNF33B, RGS3, SAYSD1, B4GALT7, ADH7, PCDHB6, MAGEL2, VSNL1, ZNF606, FPR1, CSK, FAM32A,
FAM149B1, SCARB1, ZNF185, PATZ1, RGN, DOK2, HPR, VPS52, C2, PRAF2, GABRA1, EIF4A2, DNAJC24, JMJD7, CFHR5, ADA, CCDC134, PID1, S100A12, TNFRSF9, CTSF, TCEAL2, ZBTB17, HMGN4, C8A,
PON1, FBXL2, TEX41, MAPK9, TYMS, MID1IP1, DNTTIP2, SMARCD3, HACL2, TNF, RBM23, SPRR3, RPS6KA4, MAGEA8, RAB6B, TNIP3, GHRHR, C1orf159, AIM2, ITIH1, DUT, FUT2, CDH18, ATP8A2, DDX39A,
RHCG, GBP1, CARTPT, IFNAR1, ATP2B2, DLK2, USF2, NCBP3, P2RY10, EPS8L2, ZGPAT, TIMP1, PAK4, ZNF432, SPAG7, ZNF140, RBFOX2, TBCCD1, ZNF442, AKR1C4, UTS2, IER3, NIPSNAP1, APCS, CALML3,
PANK4, C12orf43, NCF1C, MPDZ, MCRS1, UCP1, F9, CYP2E1, IL12B, CMPK1, SLC25A11, CCL16, ETFB, CYP2C18, SLC38A4, ITIH3, NUP88, MECR, POLR2H, CAMTA1, MUS81, ZKSCAN7, YJU2B, C8B, PSMD5,
TFR2, MYNN, LCMT2, AQP9, ARG1, CNTRL, APOA1, PSRC1, COX10, MAN2B1

Decreased expression (204):
MBD1, UQCRH, MTM1, DHRS2, PPP4R4, IL2RG, THOC2, SMG7, AGO2, SULT1A2, REPS1, EOLA1, TESK2, LETM1, DEPDC1B, SLC22A6, SEMA3G, TSPAN3, PARM1, GARRE1, RPL23AP32, SYNCRIP, ZNF510, RBBP6, SH3BP5,
EOLA2, RPS6KA3, SEC31A, PRDX1, AFF1, UMOD, AIFM1, SLC16A10, GLB1L2, SULT1A1, HACD2, FGF1, EIF5B, WDR48, SPAG9, SLC35A2, AREL1, USP6NL, TXN, NAAA, PDHA1, HHLA2, TXLNG, BCAP31, SLC30A1,
GAB1, EPRS1, IQGAP2, STAT1, OGT, LARGE1, MBTD1, SCAF4, ACSL3, NCBP1, EBNA1BP2, ZDHHC14, USP9X, PRDX6, MT4, JAKMIP2, GNRH1, GSPT1, SEMA6D, MAFG, CUL3, POLR2B, ALPG, TCTN3, EMD,
ATG16L1, TMEM164, ACAA1, CLN8, EZR, OGA, TRAF3IP3, MST1R, RBBP7, CDK2, PRPF3, ACAD8, FA2H, USP53, SLC12A3, CCL2, BTBD18, TRAM2, ATXN1, RASA4, ENTREP1, OAS3, ANKHD1, VPS13A, SLCO1C1,
CCNT1, YBX1, MERTK, TRIP12, MCM3AP, SIGLEC8, TST, STAU1, PHF20L1, UTP3, KITLG, RSAD2, MECP2, ZCCHC2, AVIL, VDAC2, TLE6, ANK3, UXS1, SMC1A, IGBP1, ABCG2, PIP5K1B, CD47, VCL,
MYCT1, USP7, YWHAZ, TCIM, PHLPP2, NKX2-1, IFNA17, CHST5, USP12P1, LPIN1, CBLL1, SPTLC2, SNTB2, PIGG, ASPHD1, COBL, FASTKD5, IARS2, DNAI4, PPARD, SLC27A2, PPP3R1, H2AJ, METRN, PDK4,
ANGEL1, LINS1, MFHAS1, ACSBG1, POLA1, KCNAB3, PRLR, RBMS1, ATG2B, HPGD, PGK1, DNAJC10, LCT, TP53TG1, DHRS11, SENP7, SLC12A1, PSMD12, DCLK2, CA8, UBE2A, CARMIL1, SMOX, IARS1, LGALS3,
CTPS2, KRT3, NOLC1, COX7B, ANKRD40CL, SOD1, CEMIP2, EML4, ATP6V1C1, SNX19, EMP2, UBTD1, BRD7P3, IFI44L, DDX3X, PPM1D, ZC3H7B, UBFD1, OSBPL9, CRYBG3, RUNDC3B, HELLS, CPM, FMR1, SWAP70,
CRYBG1, CCNJ, RFX5, ZNF440
